# CPC009 PC3 24H-BRD-K91937579-10.0

Organism: Homo sapiens
Source: Enrichr library LINCS L1000 Chem Pert
Set type: genes differentially expressed after treatment with a drug or compound
Resource: https://clue.io/

Up-regulated or higher (16):
ADH5, ADSL, ATP6V0C, BTF3P11, CASP10, CDHR1, CLDN7, CLEC4M, CRY2, DECR2, ERLIN1, GCLC, KCNJ5, PTK2B, SLC25A46, SNCA

Down-regulated or lower (5):
- CXCL2 (C-X-C motif chemokine ligand 2)
- DPY19L2P2 (DPY19L2 pseudogene 2)
- KCND3 (potassium voltage-gated channel subfamily D member 3)
- KNOP1 (lysine rich nucleolar protein 1)
- PGGT1B (protein geranylgeranyltransferase type I subunit beta)
